# IRAK2 knockdown 96h A375

Organism: Homo sapiens
Source: Enrichr library L1000 Kinase and GPCR Perturbations
Set type: genes differentially expressed after knockdown, knockout, mutation or overexpression of the named gene
Resource: https://clue.io/

Up-regulated or higher (300):
CCR9, MSI1, KIAA1654, EPB41L5, PRAMEF12, CARF, PDE4C, CNNM2, CA7, PLA2R1, UCP3, IFNA7, HERC4, MMP27, CRLF2, OSBPL2, ADAMTS12, N4BP2L1, HECW1, KLK14, TRPM6, CHP2, RPL3, RAPGEF3, ACSL6,
ZNF93, BIN3-IT1, CHRNG, CERS4, EEF2, NALF2, TCF7, CREB3L1, RAD21L1, STXBP5L, GHRH, OR11A1, GAB1, ALX3, FLJ11710, DYRK4, THRB, LOC51145, TONSL, ZNF81, BMPR2, METTL8, MARK4, ADAM5, PTPRB,
PTPN1, GFM1, LOC100130354, ACTN3, GTPBP10, H2AP, RRH, SHOX2, MYLK3, ENTREP2, OR7E24, KIAA0509, LMAN1L, ATP5PB, SDS, VPS53, CRHR2, HTR6, OVOL1, IL9R, H2AC14, FN3K, SEC63, TMEM74B, UTS2,
MC5R, KCNJ8, GJB3, FAM204A, EML1, EPOR, PPP4R4, SPATA7, PHLDB1, PTGIS, TMEM8B, DOC2A, CACNA1B, CA8, PDE12, VANGL1, LOC100093698, MCHR1, ATP6V0D1, PRR15L, COL19A1, RS1, ZNF280A, SYT12, MSH4,
URB1, THPO, NSUN7, TMEM40, RAD52, HNRNPM, ZNF132, ZBTB22, WNT2B, RMND5B, ARL15, TRIM3, KCNJ13, ROBO1, CYLC1, DKFZP434C153, B3GALT1, SHTN1, SMR3B, CDH20, PRPH2, PRG3, MAPK4, DIAPH2-AS1, DYRK1B,
POLRMT, TEX15, CRYBA4, OR7E87P, RPUSD2, CPNE6, ITGAM, FAM13C, CRYGA, AMELY, GUCY2F, MT4, HR44, NR2C1, SLC1A6, CCKAR, ZNF500, LATS1, HLA-DOA, POFUT2, CYLC2, WDCP, SIKE1, H2AC4, LOC220077,
PLN, INHBC, STAG3L1, OR5I1, DCAF4, OR2F1, ITIH4, TAOK2, FSHR, AQP8, RAD17, FCF1, NOVA2, ZC3H7B, TMEM143, ZNF43, AIRE, MAST2, WNT16, USP22, RANBP17, TBXA2R, GTF2H2B, ERC1, GRIN2B,
RPL35, OR2C1, NMBR, IL18BP, DKFZP434A062, PRKACA, PMS2P4, ZNF589, CFAP69, AFDN, NOP16, PCDHGC3, OR1A2, PDYN, ACTG1, PI4K2A, RADX, GPATCH4, KSR1, ZNF623, IL1RAPL2, SCN11A, LOC92249, C5AR2, QSOX1,
GOLGA8H, ZFP2, LRIG2, BMP4, PCGF3, GREB1, PCDHGB6, ERICH1, MYH15, SIX5, IL1B, BTBD7, BPY2, SPATA31F2P, TRPC7, PRLR, IL4R, MMP28, DLGAP2, CRB1, PPBPP2, AVPR1A, RPA4, CDON, GAS8-AS1,
MYO3A, RABGGTB, RRP12, IGSF9B, IFNA17, RAI14, SPIN2A, OR7C1, RGS12, PPIAL4A, CTAGE11P, KIR2DS4, ITSN2, OR10H2, STAP2, NPVF, ACKR2, TCF20, FLT1, CD40, CDH22, IRAG2, CACNA1I, PEX11B, SOX14,
MTRF1, SSTR4, NCR2, FUT5, CRISP1, IFRD1, PAX4, ZNF816, CLSPN, PGM5, GNB3, L3MBTL1, XIAP, MPPED1, CSH1, PMFBP1, H2AC15, IL36R, USP49, LHCGR, INE1, CDIP1, MAGEC3, LOC647070, ADAMTSL4,
TRHR, KRTAP2-4, BTRC, LRRC19, SLC19A4P, APOL5, LGI1, GJA8, DNAJB6, ZNF287, SLC8A1, P2RX3, ARMCX4, DOP1A, DOK5, WRNIP1, HRH4, BNC1, RNF17, KIF17, TBX1, PRPF40A, GON4L, KMT2D, SPTBN5

Down-regulated or lower (300):
TMCO1, TMEM50A, KCNC3, PPP1R12A, BCAS3, RCC1L, PIGN, ANXA3, NAGK, TOP1, SIGLEC8, PPP1R2, HSPA14, HOXA10, PTPRA, CPS1-IT1, COX5B, ACSL3, TMEM109, VBP1, CFL1, CEP76, HERC3, GJB1, HNF1B,
KAZALD1, IGHD, KBTBD4, CENPB, ARPP19, KRT17, PEF1, TMOD3, KAT5, DCLRE1A, ADO, SRRM1, CYB561D2, FKBP2, LOC100131532, YIPF2, SLC2A8, AHNAK2, NFX1, LGALS14, PSME3, C19orf53, YBX3, CAVIN2, NFKBIB,
ZFX, USP7, CASK, SLC5A2, VWA8, TTPA, JADE2, POLQ, ABLIM1, WAC, LGALS1, UQCR10, BZW1, SLITRK5, CORO1C, LRRC8E, TUFM, ADCK2, PLEKHM2, GGCX, CAMLG, KMT5A, AFTPH, C1GALT1, SETD1A,
RPS6KA1, CXCL8, ADGRB1, ZNF410, ABHD14A, ASXL1, TBC1D19, STOML1, HAND2, ARHGEF11, DIAPH1, ARIH2, ING1, CT55, GNAS, PCIF1, COASY, RUFY3, KLC1, DNM1, ASPSCR1, TPI1, THOC2, TARBP2, CDC27,
HIPK3, MAP7D1, CTSB, PRSS22, DMTN, DRC8, AAK1, MXD3, TEFM, AKR1B10, GRAP2, PPAT, UBAP1, C8B, TRAF2, H2BC13, ARIH1, KCNQ1, ANXA7, RPS15A, LPO, SNN, CLASRP, GUCY1B1, MPP3,
COPS6, XPA, EPB41, VAPB, ASAP3, TMUB2, DOLK, MKRN2, RASSF8, ZNF629, FXN, ANO10, SEC61A2, ZNHIT2, GCKR, RRP8, P4HA2, IL19, EPB41L2, DHX15, PRSS21, GOT2, PSMD14, RAF1, VCP,
RNH1, SAR1A, RABL3, NBR1, SCAMP1, ANKRD17, MYCBP2, ALDH3B1, GNB5, ALDH3A1, UBE2N, SULT4A1, EGLN2, PPP4R1, TUBA1B, SF3B3, KLHL22, CYP2C9, DNAJC3, RAB3A, SRSF3, PITPNA, AGO1, CCDC9, HP1BP3,
DDX46, FZR1, STARD8, PCBP2, C2CD5, ERF, DDX23, DNAJB12, PTPRM, DECR2, VDAC1, CAPN1, SEMA4A, TSC22D4, RNF14, DPAGT1, CHRNB1, TMEM80, RPN1, TSNAX, UBOX5, ZNF672, ACADS, LARP4, SH3GL1,
LSM12, CNOT1, NDRG3, CRYGC, SYNGR3, CDC42EP4, DAG1, ST3GAL4, CTPS2, KDSR, CDK13, TOM1, CAPRIN1, CUL5, ADPRH, URM1, TF, ARFGAP2, NUDT18, PIN1, ATF7, EMSY, CRY2, TMEM127, NAGA,
PSMA6, MTMR4, TTR, SPAST, MYO19, ACSL5, SRSF7, PEX3, FEV, PRPH, TRIM62, SLC16A8, SETD2, KIAA0586, TYW1, CAMKMT, CDKN2B, BAZ2A, DCAF11, ORMDL2, KCNH4, COX16, CSRP1, GLE1, POLR2L,
ANXA2, AREL1, RCHY1, CHRNA10, TNPO2, APBA1, NCAPD2, UTP11, EDDM3A, IFIT5, KIFC3, ERMAP, PKNOX1, UQCRQ, SLC25A15, TMEM97, STAU2, COA1, PAPOLG, SLC9D1, TTC28, PAK4, FAM168A, SPX, SSNA1,
CCDC6, ZBTB14, GPX1, RPS26, CDK18, CNP, HOXB7, SERPINH1, WDR37, CDC123, ARID4A, GOLGA2, TNFSF8, PXN, SRSF2, CMTM6, YME1L1, PODXL, RIC8B, GIT1, UBL4A, PUM1, TMED1, ASF1A, KCNK7
